Organism: Homo sapiens
Source: Enrichr library LINCS L1000 Chem Pert Consensus Sigs
Set type: genes differentially expressed after treatment with a drug or compound
Resource: https://maayanlab.cloud/sigcom-lincs/#/Download

Up-regulated or higher (245):
AADAC ACAT2 ACBD3 ACO1 ACSL1 ACSL3 ADAMTS5 ADH1B ADI1 ADIPOR2 ALCAM ALDH2 ALDH3A2 ALOX5 ANKRD10 ANXA1 AOX1 ARG2 ARHGAP29 ARL4C ARL8B ARNT2 ASNS ATP6V1B2 ATP6V1D
ATP6V1E1 AURKB BCAT1 BHLHE40 BLVRB CALML5 CANX CAPN2 CAV1 CD46 CD52 CD55 CD9 CDC25B CDK4 CEBPB CEMIP CFB CFI CHAC1 CHI3L1 CHKA CKS2 CLGN CLN3
CLTA CLU CNIH4 CST1 CST6 CTSA CTSB CTSH CTSK CXCL10 CXCL11 CYP51A1 DBI DDIT3 DHCR24 DHCR7 DNAJA3 DOK5 DPYSL3 DRAM1 DSG1 DUSP3 E2F2 EBP EIF5
ELOVL5 ELOVL6 EMP3 ENOPH1 EPHB2 ERG28 EXT1 F5 FADS1 FADS2 FAM50A FASN FDFT1 FDPS FKBP4 FLG FTH1 G6PD GATA6 GDF15 GEM GNPDA1 GOLT1B GPNMB GPRC5A
GPX3 GREM1 HDAC9 HEXB HHEX HMGA2 HMGCR HMGCS1 HMOX1 HOPX HP HS1BP3 HSD17B7 ICAM1 IDH1 IDI1 IFI30 IGFBP3 IGFBP5 IL13RA2 IL1R1 IL32 INSIG1 IRS2 LAMP2
LBP LDLR LEF1 LIF LMO3 LMO4 LPIN1 LRIG1 LRP8 LSS LUM LY96 M6PR MAP3K7CL ME1 MGAT4B MICAL2 MME MSMO1 MYB NAMPT NAV2 NDFIP1 NEU1 NFE2L3
NMI NMU NNMT NPC1 NSDHL NUPR1 NUSAP1 PANK3 PCYT2 PEA15 PGD PHLDA1 PHLDA2 PHYH PKIG PLAU PLEKHM1 PMM2 PNPLA3 PSMB8 PSMB9 PSMG1 PXDN RAB29 RAB32
RAB33A RAB7A RAD23B RDH11 RGS13 RRAGC RRAGD RUBCNL RUFY3 SC5D SCD SCEL SDCBP SHMT2 SLC19A2 SLC25A13 SLC25A46 SLC2A6 SLC38A1 SLC38A6 SLC39A14 SLC3A2 SLCO1B3 SLCO4A1 SMCO4
SNAP23 SOD2 SORD SPON2 SPTSSA SQLE SQSTM1 SRD5A1 SREBF1 SREBF2 SULF1 SULT1C2 SUSD5 TAF9 TAGLN2 TCEAL9 TCL1A TDO2 TFAP2A TFPI TFRC TGFBI TKT TM4SF1 TM7SF2
TMEM135 TMEM158 TPM1 TPP1 TPSAB1 TPSB2 TRAPPC3 TRIB3 TRIM16 TSC22D3 UAP1L1 UPP1 VAT1 VEGFA WBP2 WT1 XBP1 YIF1A ZBED2 ZFPM2

Down-regulated or lower (247):
A2M, ABCA8, ABCB1, ABCG1, ABCG2, ABL1, ADAM28, ADAM8, ADD3, ADIRF, AKAP9, AKIRIN1, AKR1B1, AKR1C2, AKR1C3, AKR7A2, ALOX5AP, ANPEP, AOC1, APLP1, APOL1, AQP1, AQP3, ARAP2, AREG,
ASRGL1, ATP10A, AUTS2, BAD, BAG3, BAMBI, BBX, BCAS1, BCL3, BEX1, BRD2, BTBD3, CA2, CA4, CARMIL1, CCL4, CCL5, CCN2, CCNE1, CD8A, CD96, CDH11, CFAP20, CHGB, CIRBP,
CLDN10, COBL, COL2A1, COL4A5, COL4A6, CRLF1, CST7, CSTA, CTPS1, CTSW, CYBA, CYFIP2, DDHD2, DDX3Y, DKK1, DLK1, DSP, DST, DUSP2, EFNA1, EIF1AY, ELF5, EPCAM, FABP5, FAXDC2,
FCGBP, FGF9, FGFR3, FKBP11, FKBP1B, FMO1, FOXC1, FSCN1, FXYD3, FYN, GABRP, GADD45B, GAPDH, GBA3, GLG1, GNA15, GNAS, GNLY, GOLGA8H, GPC3, GPM6B, GPX7, GZMH, HCLS1, HERC5,
HEY1, HLTF, HOXC6, HSD11B2, HSP90B1, HSPA1A, HSPA2, HSPA8, ID1, ID3, IER3, IER5, IFI27, IGFBP6, IGSF3, INA, INAVA, IP6K2, IRX5, ITM2A, ITM2C, JMJD1C, KBTBD11, KDM5D, KLF10,
KLRK1, KRT14, KRT17, KRT19, KRT5, KRT6A, LAMA2, LAMB1, LAMP3, LAMP5, LAPTM5, LGALS3BP, MAP2K6, MAP7, MARCKS, MARCKSL1, MBP, MED24, MFAP3L, MFAP5, MLF1, MLLT11, MLLT3, MTERF3, MUC5AC,
MUC5B, MYCBP, MYRF, NDRG1, NDRG2, NEFH, NELL2, NEO1, NFKBIE, NKG7, NME4, NOTCH1, NR2F2, NUDT11, NUTF2, NXN, ODC1, OLFM1, OLR1, PABPC4, PAK1, PCBP4, PDE4D, PEG3, PFKL,
PFN2, PLAC8, PLAGL1, PLAUR, PLCL2, PLEKHA1, PRAME, PRKCH, PRKD2, PROM1, PTCH1, PTDSS1, PTGS2, PTP4A1, PTPRN2, RAB40B, RASA4, RASIP1, RGS10, RPS4Y1, RTN1, RUNX3, S100P, SAT1, SELENOP,
SELENOW, SETD2, SFRP1, SH3PXD2A, SIK1, SIX2, SLC16A4, SLC26A2, SLC4A4, SMARCA2, SMTN, SMURF2, SOSTDC1, SOWAHC, SPATA20, SPRED2, SRGN, STAT4, STK17A, SYNE1, SYNM, TCN1, TDRD7, TGFA, THAP12,
TICAM1, TIMM22, TMEM131, TMEM14A, TMEM47, TMSB15A, TNFAIP3, TNFSF10, TOB1, TOX3, TPBG, TSPAN1, TSPAN13, TSPAN7, TSPYL5, TXNIP, UBE2S, UPK1B, WFS1, WWTR1, ZNF331, ZNF423

Set: Amitriptyline
